# ADRA2A knockdown 96h A375

Organism: Homo sapiens
Source: Enrichr library L1000 Kinase and GPCR Perturbations
Set type: genes differentially expressed after knockdown, knockout, mutation or overexpression of the named gene
Resource: https://clue.io/

Up-regulated or higher (300):
SCN4A, DUSP26, OR7E24, GYPE, REPS1, SCN9A, PRO2012, AKAP13, NPVF, ID3, ONECUT1, NXPH4, COL19A1, SERPINC1, C2orf72, ANP32A-IT1, LOC100127886, STK38, LTB4R, FAM13C, NRDE2, ANKRD34C, HES1, PREX2, SLC4A4,
WNT8B, TNNI3K, UST, CHD5, PHAF1, MED31, ZFAND3, DLGAP1, FBXL18, PPARA, ZFP30, RABEPK, PCDHA2, SETD4, CCNL2, PON1, PLA2G10, ASMT, LOC100287483, ATG5, GALR1, HOXB5, MAML3, MSH4, PTPRE,
ZNF3, TBL1Y, DDX60, LRRC37BP1, IFT27, TCAP, LOC155060, EIF3J, DONSON, SPIN2A, DPY19L4, ADAM20, TERF2, DELEC1, IL5, TRMT2B, FMO5, CBLIF, MMP16, SOX1, SLC35A3, IFNA16, GSTO1, C1orf35, SPICE1,
FKBP4, ZNF133, FRAT1, MRPS18B, SEC24B, LRP1B, KIAA0319, EPS15L1, OR7E87P, GPSM2, AMBP, RENBP, WNT2B, OCM2, YY1AP1, DDX49, TTTY14, NCSTN, SYT1, LOC399491, MDM2, SLCO1A2, POMT1, FAM193A, RBPJL,
AFDN, GNA12, GAD1, TPT1P8, H3C11, STRN3, SPAG8, RHBG, IL21, FMO6P, S100A5, TMEM156, PLCE1, RAD51B, KRT12, POU4F1, OSBPL2, LRRC1, HGSNAT, KCNH1, ATP2C2, SLC25A30, LAMA1, CYRIB, TEX41,
NPHS1, KLHL1, VENTXP1, PHF14, B3GALT4, DNAJC4, DDX43, ZMYM6, MMP27, MSH2, DUSP22, AP4E1, TNNT3, ZNF287, ITSN2, C5AR2, PDE12, TRMT44, MARCHF1, RASAL2, TCF20, RGS12, COX6A2, SCAF4, NOX3,
KATNIP, PSME3IP1, GRPR, NOL10, TMEM131, MPO, C3orf52, FAM224A, UBE2K, ZMYM2, RMI1, PRDM10, HPX, PLEKHO1, KIAA1654, TIGD6, KCND1, GFOD3P, CDH10, DCC, SCN3B, KCNK13, CUL4A, NFASC, H2BC10,
ERAP1, CEP290, A4GNT, SNTB2, GLA, ZNF764, ZBTB1, ZKSCAN8, PPP4R4, C9ORF38, CANT1, ATXN3L, PSG11, MUC13, VDAC3, GAGE1, DLX6, TRIM15, PCDHB17P, LINC00474, BTN2A2, MLNR, MILR1, CSPG5, ZNF214,
RPL35A, EXD3, NDE1, LOC100134713, SERTAD3, SRD5A2, LAMA4, GPX5, TMEM177, LDB3, LOC92249, HLA-DRB4, LOC100294145, CCDC90B, PCDHA9, TCL6, PPIB, HINFP, CLEC4A, H4C6, STAM2, C8ORF60, IRS1, ABCA11P, TRABD,
DMC1, THAP9, RARS2, NOVA1, YIPF1, ADCY10, OTUD7B, SUZ12, AOC4P, GABBR2, SLC7A4, LOC100505960, ELOVL5, GATA4, PRKCE, PAH, BAIAP2L2, RND2, GNL3LP1, MYO15B, SLC25A31, HSF2BP, KCNA2, RBMS2, LCOR,
MMP12, ZNF467, E2F3, CEP152, ATPAF2, FUT3, SLC5A7, SLC35E2B, ADRA1D, AAK1, AP1G1, SLC17A1, SORCS3, ZC3H14, AGPAT4, ABCB11, CLEC4E, RLN1, FBXW4P1, MRPS11, RIPPLY3, GPR37, MRTFB, HTR1E, LRRN3,
SOCS6, PAPOLB, STEAP1, NSUN7, PLAAT2, DPH5, SEMA4G, IGSF6, OR7C1, EFNB1, IL18R1, VPS11, DCHS1, POLL, CDC14B, ZNF280B, DOK2, CTAGE1, SSTR3, MYC, PCDH8, KISS1, ITGB1BP2, ZMAT5, H4C1

Down-regulated or lower (300):
AARS1, ABCA4, ABCB6, ABHD14A, ACR, ACTL7A, ACTL7B, ACVR2B, ADH7, ADPRH, AHCYL1, AKAP4, AKR7A3, ALG8, APBB1, AQP5, ARMC8, ARPIN, ARSA, ASAP3, ASPH, ATF6B, ATP2A2, ATP5F1D, ATP8A2,
BAD, BCKDHA, BCL9, BCORL1, BEGAIN, BLTP2, BTD, C1orf216, C1orf50, CACNB3, CACNG4, CALD1, CALU, CARD14, CASKIN2, CATSPERZ, CBLN1, CCDC70, CCDC86, CCDC87, CCR5, CCT5, CDC25A, CDC27, CDR2L,
CERS2, CFAP70, CHD4, CHRNA2, CLASP1, CLSTN1, CLUHP3, CNNM3, CNOT1, CNTNAP1, COIL, COQ3, CPNE6, CRADD, CSNK1A1, CTRL, CTSE, CTSF, CWF19L1, CYLC2, CYTH1, DAAM2, DCAF7, DCUN1D1, DIAPH1,
DLX4, DNAI2, DNM2, DPF2, DRD4, DUSP5, DXO, EBI3, EDEM1, EFCAB6, ELOVL4, ERICH1, ESPL1, EVPL, FABP4, FAM182B, FAM3A, FBXO24, FCGRT, FGF6, FHOD1, FMO1, FNDC8, FRS3, FSCN3,
GABARAPL3, GABPB1-IT1, GALNT2, GBA1LP, GBX1, GCGR, GIPR, GJB3, GJC2, GMCL1, GNPAT, GPD1, GRIK3, GRIP2, GTF3C1, H1-10, H2AC14, HAX1, HDAC4, HDHD3, HFE, HIPK3, HLA-DOA, HTRA2, IFT46,
INCENP, ING4, IP6K1, IRAK4, KCTD2, KDM4A, KDM4D, KLF5, KRT37, KRTAP5-9, LARGE1, LDLR, LGALSL, LIMK1, LOC100131532, LOC441601, LRP8, LRRC31, LSM2, LTC4S, LUC7L3, LYPLA1, LYPLA2P1, MAIP1, MAP3K6,
MAP4K2, MAPRE3, MAT2A, MELTF, MGAT5, MKRN2, MKS1, MLH1, MMP24, MOSPD3, MPP3, MRPL28, MRPL35, MTARC2, MTNR1B, MVD, MVK, MYO1B, MYO9A, NAA11, NAA80, NACA2, NAGPA, NBEA, NDRG3,
NDUFB6, NECTIN1, NFKB2, NFX1, NOD1, NPC1L1, NR2C2, NRP2, NSG2, NTHL1, NUDT2, OSBPL10, OSMR, OTUB1, PCGF1, PDE6G, PFKFB4, PGK2, PHF20L1, PHF7, PHTF2, PIAS1, PIERCE1, PIGC, PIKFYVE,
PITX2, PKP3, PLA2G6, PLSCR2, PNMA2, POT1, PPP2R1A, PPP2R5B, PRDM2, PRKACG, PRM1, PRND, PRRC1, PRSS21, PSMB1, PSMB2, RAN, RASAL1, RASSF1, RBM10, RBM4B, RECQL4, RFC2, RFX7, RIMS3,
RMND5B, RNF126P1, RNGTT, ROS1, RPL32, RPL39, RPS15A, RPS23, RPS6, RRM2, RSPH14, RUFY2, SART3, SASH1, SCP2, SETBP1, SETD2, SGCB, SH2B1, SHB, SINHCAF, SKP2, SLAMF1, SLC19A3, SLC22A14,
SLC22A17, SLC22A6, SLC33A1, SLC38A12, SLC38A7, SLC4A1, SLC5A2, SLC5A5, SLIT1, SMG6, SMPD1, SNCG, SNRPB2, SNX10, SOCS7, SPTBN4, STK11, SYCP2, SYNGR3, TATDN2, TBC1D1, TERF2IP, TES, TLR3, TMEM209,
TMEM39A, TNK1, TRH, TSKS, TTI2, UBE2B, UBQLN3, UMPS, URI1, USP21, USP5, VAMP5, VGLL4, VRK3, XPO7, XRCC1, YBX3, ZBTB18, ZFTA, ZKSCAN1, ZNF384, ZNF574, ZNF654, ZNRF4, ZPBP
